# IGFL2-AS1 experiment 196

Organism: Homo sapiens
Source: LncRNA2Target, expression changes after lncRNA knockdown or overexpression

Genes that go up (18):
ARL4AP4 ATG4B ATP6V1G1P4 CRIPTOP5 DHX38 E2F3P2 IDSP1 LINC02390 LRP5 MIR1266 MIR2278 MTX1LP RPL10P15 RPL31P50 RPS7P15 RTBDN ZNF317 ZNF629

Genes that go down (11):
ARHGAP42, BRAP, DUSP14, EPB41L5, FYTTD1, LINC02253, LMBRD2, MRPS10P2, SNX4, SUSD1, THUMPD3P1
